Gene set: BRD-K31706415_-666_MCF7_6.0_h_10.0_um
Species: Homo sapiens
Database: Harmonizome dataset LINCS L1000 CMAP Signatures of Differentially Expressed Genes for Small Molecules
Set type: small molecule perturbation
Association: gene-small molecule associations by differential expression of gene following small molecule perturbation
Measurement: gene expression by L1000 assay

Increased expression (76):
- 1060P11.3
- ANKRD11 (ankyrin repeat domain 11)
- ARHGEF2 (Rho/Rac guanine nucleotide exchange factor 2)
- ARMCX3 (armadillo repeat containing X-linked 3)
- ASNS (asparagine synthetase (glutamine-hydrolyzing))
- ASS1 (argininosuccinate synthase 1)
- ATF3 (activating transcription factor 3)
- ATF4 (activating transcription factor 4)
- BHLHE41 (basic helix-loop-helix family member e41)
- CARS1 (cysteinyl-tRNA synthetase 1)
- CEBPG (CCAAT enhancer binding protein gamma)
- CHAC1 (ChaC glutathione specific gamma-glutamylcyclotransferase 1)
- CLIC4 (CLIC family member 4)
- DDIT3 (DNA damage inducible transcript 3)
- DDIT4 (DNA damage inducible transcript 4)
- DNAJB9 (DnaJ heat shock protein family (Hsp40) member B9)
- DUSP1 (dual specificity phosphatase 1)
- EDEM1 (ER degradation enhancing alpha-mannosidase like protein 1)
- EIF2S3 (eukaryotic translation initiation factor 2 subunit gamma)
- EPRS1 (glutamyl-prolyl-tRNA synthetase 1)
- FKBP11 (FKBP prolyl isomerase 11)
- FKBP14 (FKBP prolyl isomerase 14)
- FN1 (fibronectin 1)
- G0S2 (G0/G1 switch 2)
- GADD45A (growth arrest and DNA damage inducible alpha)
- GARS1 (glycyl-tRNA synthetase 1)
- GFPT1 (glutamine--fructose-6-phosphate transaminase 1)
- GLRX (glutaredoxin)
- H1-0 (H1.0 linker histone)
- HERC5 (HECT and RLD domain containing E3 ubiquitin protein ligase 5)
- HERPUD1 (homocysteine inducible ER protein with ubiquitin like domain 1)
- HES1 (hes family bHLH transcription factor 1)
- HSPA13 (heat shock protein family A (Hsp70) member 13)
- HSPA5 (heat shock protein family A (Hsp70) member 5)
- HYOU1 (hypoxia up-regulated 1)
- IFI44 (interferon induced protein 44)
- IFI44L (interferon induced protein 44 like)
- IFIT1 (interferon induced protein with tetratricopeptide repeats 1)
- IFITM1 (interferon induced transmembrane protein 1)
- IFRD1 (interferon related developmental regulator 1)
- IL6ST (interleukin 6 cytokine family signal transducer)
- ISG15 (ISG15 ubiquitin like modifier)
- ISG20 (interferon stimulated exonuclease gene 20)
- JUN (Jun proto-oncogene, AP-1 transcription factor subunit)
- LPIN1 (lipin 1)
- MARS1 (methionyl-tRNA synthetase 1)
- MID1IP1 (MID1 interacting protein 1)
- MX1 (MX dynamin like GTPase 1)
- MX2 (MX dynamin like GTPase 2)
- MYC (MYC proto-oncogene, bHLH transcription factor)
- NFIL3 (nuclear factor, interleukin 3 regulated)
- NIBAN1 (niban apoptosis regulator 1)
- NUCB2 (nucleobindin 2)
- OAS2 (2'-5'-oligoadenylate synthetase 2)
- PDIA4 (protein disulfide isomerase family A member 4)
- PSAT1 (phosphoserine aminotransferase 1)
- PXDN (peroxidasin)
- RSAD2 (radical S-adenosyl methionine domain containing 2)
- SARS1 (seryl-tRNA synthetase 1)
- SAT1 (spermidine/spermine N1-acetyltransferase 1)
- SEC24D (SEC24 homolog D, COPII component)
- SLC1A4 (solute carrier family 1 member 4)
- SLC7A1 (solute carrier family 7 member 1)
- SPINK1 (serine peptidase inhibitor Kazal type 1)
- SRP72 (signal recognition particle 72)
- TGFA (transforming growth factor alpha)
- TPBG (trophoblast glycoprotein)
- TRIB3 (tribbles pseudokinase 3)
- TRIM2 (tripartite motif containing 2)
- TSC22D3 (TSC22 domain family member 3)
- TXNIP (thioredoxin interacting protein)
- UFM1 (ubiquitin fold modifier 1)
- USP18 (ubiquitin specific peptidase 18)
- VEGFA (vascular endothelial growth factor A)
- VIM (vimentin)
- XPOT (exportin for tRNA)

Decreased expression (44):
- SFN (stratifin)
- DLK1 (delta like non-canonical Notch ligand 1)
- ABHD2 (abhydrolase domain containing 2, acylglycerol lipase)
- ERMP1 (endoplasmic reticulum metallopeptidase 1)
- MEIS1 (Meis homeobox 1)
- PDGFA (platelet derived growth factor subunit A)
- CCL4 (C-C motif chemokine ligand 4)
- ATF5 (activating transcription factor 5)
- CD14 (CD14 molecule)
- ALCAM (activated leukocyte cell adhesion molecule)
- YWHAE (tyrosine 3-monooxygenase/tryptophan 5-monooxygenase activation protein epsilon)
- STMN1 (stathmin 1)
- GLUL (glutamate-ammonia ligase)
- TCFL5 (transcription factor like 5)
- TMEM14A (transmembrane protein 14A)
- NRCAM (neuronal cell adhesion molecule)
- TCIM (transcriptional and immune response regulator)
- EIF5A (eukaryotic translation initiation factor 5A)
- BASP1 (brain abundant membrane attached signal protein 1)
- CTSV (cathepsin V)
- ID4 (inhibitor of DNA binding 4)
- GPX2 (glutathione peroxidase 2)
- AKR1B10 (aldo-keto reductase family 1 member B10)
- PRKCD (protein kinase C delta)
- CES1 (carboxylesterase 1)
- OXTR (oxytocin receptor)
- NACC2 (NACC family member 2)
- ID1 (inhibitor of DNA binding 1)
- MAFB (MAF bZIP transcription factor B)
- DAB2 (DAB adaptor protein 2)
- SATB1 (SATB homeobox 1)
- MYB (MYB proto-oncogene, transcription factor)
- COL4A5 (collagen type IV alpha 5 chain)
- ALDH3A1 (aldehyde dehydrogenase 3 family member A1)
- EGR3 (early growth response 3)
- ALDH3A2 (aldehyde dehydrogenase 3 family member A2)
- AKR1C2 (aldo-keto reductase family 1 member C2)
- KRT17 (keratin 17)
- ANK3 (ankyrin 3)
- S100A2 (S100 calcium binding protein A2)
- ZNF185 (zinc finger protein 185 with LIM domain)
- AKR1C1 (aldo-keto reductase family 1 member C1)
- TCF4 (transcription factor 4)
- SLC27A2 (solute carrier family 27 member 2)
